Organism: Mus musculus
Source: Enrichr library RNAseq Automatic GEO Signatures Mouse
Set type: genes differentially expressed between conditions of a GEO RNA-seq study

Up-regulated or higher (250):
Stra6l, Aplp1, Rtp3, Sult1e1, Lgalsl, Stat3, Gm10241, Gm11437, Bcor, S1pr1, Trim2, Coq8a, Itih3, Abtb2, Fgg, Gm11843, Nags, Lrg1, Asic1, Sowahb, Thop1, Bmal1, Rpusd4, D930048N14Rik, Tacc2,
Mat1a, Crp, Tpst2, Edem1, Nfasc, Shfl, Fgl1, Ptk6, Ocstamp, Cyp3a13, Cyb561, Vps37b, Ccdc120, Treh, St3gal1, Arhgdia, Fgb, Prtn3, Leprotl1, Treml6, Shroom1, Spsb3, Pigh, Kctd17, Serpina10,
Fpgs, Mmp14, Gimap9, Swsap1, Kank1, Hp, Arhgef19, Calr, Lcn2, Smarcd1, Cdpf1, Hpx, Bin2, Adprh, Gimd1, Ikbke, Mustn1, Cdkn1a, Tmem86b, E2f2, Saa1, Jade2, Rtn4rl1, Rnd2, Pnp,
Chka, Irf1, Diaph1, Lrfn3, Ehd4, Amt, C2cd5, Pomk, Tpm3, Scly, Mt2, Lad1, Mypop, Mmp19, Snx33, Avpr1a, Hspb1, Isyna1, Lrsam1, Cda, Cep85, Sigirr, Nqo1, Pdia6, Nedd4l,
Cpne8, Baiap2, Zbtb5, Top3b, Il18bp, Ptrh1, Il13ra1, Cutal, Ggt6, Fga, C3, Tnfaip2, Itga7, Jak3, Ctsc, Pld1, Syt12, Litaf, Wrnip1, Cd68, Nol3, Pnpla6, Psat1, Tab2, Ppp1r3b,
Niban2, Orm1, Tmprss2, Dnmt3b, Atp11a, Slc45a3, Acnat2, Apon, Gm14322, Vat1, Cyp21a2-ps, Slc30a10, Ddit4, Orm2, Pde9a, Rfxank, Dpp9, Mreg, Fam234b, Clock, Slc15a3, Pter, Zfp385a, Nfil3, Slc17a3,
Qsox1, Hacl1, Erp29, Mical2, Nrbp2, Blcap, Septin5, Ppp1r3c, Slc3a1, Asap2, 2810459M11Rik, Bbs9, Dtx4, St6galnac6, Insig2, Saa2, Clpx, Ccnf, Mthfr, Tmie, Mgat5, Slc41a2, Nucb2, Serpina3n, Rara,
Cgn, Net1, Elovl7, Itih4, Lrp5, Ndrg1, Bhmt2, Ypel2, Rasl11b, Ap2a2, Cldn1, Dact2, Tm6sf2, Gldc, Ang, Ildr2, Pfkfb4, Stt3b, Mfsd12, Slc44a1, Insc, Krt18, Serpina3m, Sult2a7, Prg4,
Cenpm, Nicn1, Pnkd, Emilin2, Tubb2a, Naprt, Dhrs9, Mug3-ps, Slc1a5, Il22ra1, Dnajc18, Hapln4, Cdk20, Abhd8, Gmds, Pdgfc, Orm3, Tjp3, Apcs, Lbp, Sgpl1, Chi3l1, Icam1, Gas6, Itga5,
Rai14, Dapk1, Ifitm2, Chst13, Dus2, Mt1, Il4ra, Sdc1, Spns2, Gfod2, Dennd2b, Fermt1, Klhl25, Pid1, Hjv, P4hb, Derl3, Acnat1, Celsr1, Sebox, Invs, Mad2l2, Fcor, Unc13b, Rab11fip4

Down-regulated or lower (250):
1110059E24Rik, 1810055G02Rik, A930033H14Rik, Aadat, Abcb4, Abcd3, Abhd17b, Abhd6, Acaa1b, Acbd5, Acsl1, Acy3, Adgrf1, Adgrv1, Ak2, Ak4, Alas2, Amd1, Angptl4, Aox1, Aqp11, Aqp4, Por, Arl6ip1, Aste1,
Atp1b1, Azin1, Bach1, Bcl6b, Bhlhe41, Blnk, Bmp7, Bsdc1, Btbd19, Ca3, Cabyr, Cadm3, Camk4, Casp8, Ccna2, Ccnb1, Ccnb2, Ccnd1, Ccne1, Cdc20, Cdca3, Cdk1, Cebpb, Cenpa, Ces1e,
Ces2a, Ces2c, Ces3b, Cfap20dc, Chchd2l2, Chlsn, Chrna2, Chuk, Ciart, Cib3, Cip2a, Clk1, Coq10a, Coq10b, Cyp2c23, Cyp2c55, Cyp2f2, Cyp3a11, Cyp4a12a, Cyp4a12b, Cyp4v3, Dact1, Dbp, Dclre1a, Dclre1c,
Ddhd2, Decr2, Dedd2, Degs1l, Dnaja2, Dnajb6, Dnase2b, Ehhadh, Elovl2, Enpp2, Epop, F11, Fabp1, Fads2, Fads3, Fbxo30, Fgfrl1, Fitm2, Gamt, Gch1, Gcnt2, Rgs16, Gm11992, Gm13722, Gm28438,
Gm826, Gpcpd1, Gpr146, Grem2, Grsf1, Gstm6, Gtf2b, Gulo, Gys2, Hcn3, Hcrtr2, Hdc, Hectd2, Hibadh, Hmmr, Hsd17b11, Hsd17b6, Hsd3b5, Idh3a, Ifngr2, Kdsr, Keg1, Kif11, Kif20a, Klf10,
Knstrn, Lactb2, Lama3, Lifr, Lipg, Lonrf1, Lpin1, Lrp4, Lsm8, Maff, Marcksl1-ps4, Mat2a, Mbd1, Mbnl1, Mcm10, Mki67, Mme, mt-Co3, Mup-ps14, Mup-ps16, Mup-ps19, Mup-ps7, Naa50, Nampt, Nceh1,
Nmrk1, Noct, Nox4, Npc1, Nr1h5, Nr3c2, Nrep, Nrg4, Nudt7, Nufip2, Oat, Osbpl3, Otc, P2ry1, P2ry2, Pah, Pals1, Pank1, Paqr7, Pcsk4, Pdhb, Per3, Pex11a, Pfkfb3, Pim3,
Pklr, Pla2g6, Pld6, Plk3, Pltp, Pnldc1, Pnpla2, Pparg, Ppat, Ppp1r10, Ppp1r3g, Prc1, Prpf39, Ptp4a1, Rab43, Racgap1, Rassf3, Rbm12, Rbm38, Rev1, Rhbg, Rnf152, Rpp40, Rrm1, Rrm2,
Scd1, Slbp, Slc10a1, Slc22a28, Slc22a5, Slc25a30, Slc25a47, Slc27a2, Slc2a2, Slc2a5, Slc37a4, Slc38a2, Slc38a3, Slc39a4, Slc47a1, Slc5a6, Slco1a1, Smad9, Srd5a1, Ssh2, St8sia3, Tacc3, Tbc1d30, Tbcel, Me1,
Tef, Tesmin, Tgfbr2, Thrsp, Tle1, Tmed5, Tnfrsf19, Tob2, Tpx2, Tspan12, Ttc39c, Ube2c, Ube2g1, Ugt1a5, Ugt2a3, Ugt2b1, Ugt2b38, Ugt2b5, Uox, Upp2, Usp2, Vdac2, Wee1, Wnk4, Xkr9

Set: Timecourse Hepatocytes Paracetamol Treatment GSE132368 3
Study: GSE132368
